Gene set: BRD-K73227539
Species: Homo sapiens
Database: Harmonizome dataset LINCS L1000 CMAP Chemical Perturbation Consensus Signatures
Set type: small molecule perturbation
Association: gene-small molecule associations by differential expression of gene following small molecule perturbation
Measurement: gene expression by L1000 assay

Increased expression (241):
SRD5A3 GFOD1 CLCC1 GHR TBCCD1 TBCC CLSPN HMGCS2 CPT2 YIPF4 USP53 MTERF3 ETAA1 SLC10A3 SERPINA6 MYLK3 DACT1 WNT5A PLAGL1 CEP152 TUBA3D SLC6A2 NAA10 DKK2 IKBKG
RDH14 MYH7 BICD1 HUS1 TNNI2 CSRP3 HSD11B1 GCKR GAS2 CPB2 KNG1 BBS10 CMKLR2 AGXT SYNPO2L VPS4B ANPEP ZNF44 IL10RB INSM1 AMPD1 COX7A1 TTR URGCP MYL2
BLZF1 GAS1 PNPLA3 SYK THBS1 FAM3A AKIRIN1 HESX1 TMEM39A SCN11A OLR1 TMPRSS4 SNX29P2 TNFSF4 ANKRD7 EIF4E2 ELP6 ZKSCAN4 TRDN LSAMP L2HGDH DPT CDH13 FAABTP APOOL
NUP42 DBF4B PDZRN3 PPP1R3A C8G TPH1 BPNT1 SLC25A28 MTERF4 ZNF587 CTAG2 AQP9 SEC22A ZNF768 MCUR1 CRP SMG1 ENG ANTXR1 ASTE1 CA3 KCNK2 NPPC ACSL1 APCS
TSSK1B PCGF3 STK38 PAPOLB UNG TIA1 NPR3 VTN SIVA1 RNF34 CLIC5 CYP2C8 MYH4 TAF2 PCDHB8 SGCD MYH1 CEL KCNK13 PID1 COL10A1 LDHAL6B MYH13 APOC3 DUSP9
PDHA2 AFM NAGK H2AC6 ADAM12 SLC38A4 TNNT3 AKAP8L PTK7 ARL15 SERPINC1 CACNG4 C6 INSL6 MYH2 TNNI3 HSD17B7 LPA TWF2 MFAP4 TAF13 VGLL3 RFWD3 TCF21 RBM22
ELN RANBP6 IDH3G LMAN2 SLC35A5 SNRNP35 AMELX ZNF79 CYP4A11 SLC25A31 PRR16 F10 AFG2B SLCO5A1 NPC1L1 TAF1A F12 OLFML1 TRAPPC8 TRMT44 B3GALT2 BCAP31 ADIRF FGF20 CETN3
WBP4 CAMK1D KCNH6 HP TRA2B TPM3 CINP FBLN2 MAGEA1 INTS7 GTF2H3 AGBL3 PLA2G12A ILKAP UQCRB FABP4 GREM2 SEC24C TAS2R10 RHOD UGT2B4 FCN3 SH3PXD2A KIFBP F9
CHRNA4 ELP4 ARSJ OXT DMRT1 MFSD11 CPN2 PLLP ADGRG2 POLR3B PLG C7 INHBE HPS6 HADHA MLNR F11 TSSK2 PLA2G1B CLEC1B ASGR1 PTGIS APOA1 FAAP24 TERF1
PDYN PHACTR4 DPYSL3 IP6K2 CRYBA2 DEPDC1B SAP30L CASP6 ASGR2 TAOK1 CFHR5 MYOZ2 HOOK1 PROX1 SPO11 POGLUT2

Decreased expression (216):
DCLK1, PAX8, ST3GAL5, TSPOAP1, PRSS23, TNIK, CORO1A, IFT88, ANXA1, BIN2, KLRB1, CTSH, SLC11A2, FCGBP, DGKD, RPS6KB1, SIK3, PARD3, CORO7, NCR3, CD28, RELB, SPART, NMB, RPGR,
ALK, CPAP, HYDIN, LCP2, FBRS, NOL9, SAP18, SALL2, ALDH3B1, CHD7, APBA2, CD3G, KBTBD11, EZR, GPSM3, ARHGAP26, KIF1B, TCIRG1, CASP9, LINC01963, UCHL1, ZNF384, CYP11B2, TULP4, RPRM,
ATF7IP, AKR1B10, GPR162, BECN1, MVB12B, MAP3K19, DNM1, PLIN2, GALC, HDC, KCNJ16, CD3D, ACP6, TRIM17, SPRR1B, ARHGDIB, SLC1A6, NOL6, CYBA, CD37, ALDH1A1, AKR1B1, PSTPIP1, PNMA8A, PHYHIP,
ALOX5AP, AKAP13, GTF2F2, PTPRC, DLG4, RAB38, PI15, ADGRE5, SPEN, IL4R, REEP2, GATA2, PBXIP1, PHC1, TMEM135, PDE4D, HEY1, CEACAM6, FBXL14, C2CD2, RPS11, ANXA2, IDE, ARHGEF17, ACO1,
CTNNBIP1, CYBB, ZNF93, DENND1C, UBL3, TNF, EML4, SETD1A, NRSN2, GFAP, ABL1, SMG7, FLI1, MYOG, CSNK1A1, KIR3DL3, GCLM, MLLT11, SLC7A1, EVI2A, PMEL, IRS2, HCLS1, EML3, FARP1,
ABCA1, RHOF, MAPK10, GRAMD4, APLP2, ADAM20, LIMD2, ATP2B4, FAR2, DDR1, NFKB2, ACVR2B-AS1, OXSR1, CAMSAP1, PEX5, LRRC23, CD40LG, HSP90AA1, APOC1, FCER1G, PTPN22, TMEM94, TNC, KCTD14, CD163,
SV2A, MIPEP, ZCWPW1, SOS1, GABRB1, SAT1, MAP3K1, LYPD3, IL2RB, APOE, LPXN, GPR52, PRODH, TMEM132A, PRUNE1, GMPR2, NRCAM, UCP2, SNX1, PALLD, VWA5A, SATB1, TG, RPS28, TZMP1,
SIT1, CS, ENO2, ZNF85, KLHL21, EPHA4, AJAP1, MSH3, RAB20, S100A10, S100A11, CD3E, CYP2A13, ITGA3, ITM2B, LMO3, ENTREP1, RNASE6, KCNA3, ATG2A, PLEKHB1, PRLR, THSD7A, MTARC1, CELF2,
OPHN1, RAB3D, CAPG, SYT2, SNU13, TYR, PKP4, DPAGT1, ALX1, SLC9A5, DHRS12, CD207, OMG, ALDH2, PER1, C2CD3
